Organism: Homo sapiens
Source: Harmonizome dataset NIBR DRUG-seq U2OS MoA Box Gene Expression Profiles
Set type: drug perturbation
Association: gene-drug perturbation associations by differential expression of gene following drug perturbation
Measurement: gene expression by RNA-seq

Increased expression (14):
- PPIH (peptidylprolyl isomerase H)
- TMSB10 (thymosin beta 10)
- VPS4A (vacuolar protein sorting 4 homolog A)
- OAZ1 (ornithine decarboxylase antizyme 1)
- MYL2 (myosin light chain 2)
- CDC20 (cell division cycle 20)
- MYL9 (myosin light chain 9)
- RPS18 (ribosomal protein S18)
- RPS16 (ribosomal protein S16)
- FKBP1A (FKBP prolyl isomerase 1A)
- SPCS1 (signal peptidase complex subunit 1)
- CALR (calreticulin)
- DMD (dystrophin)
- RPL28 (ribosomal protein L28)

Decreased expression (1):
- JPT1 (Jupiter microtubule associated homolog 1)

Gene set: BB-04-KA05_0.1uM
Dose=0.1uM, N-[4-[3,5-bis(trifluoromethyl)pyrazol-1-yl]phenyl]-3,5-dimethyl-1,2-oxazole-4-carboxamide, IL-5 Production Inhibitors;IL-4 Production Inhibitors;IL-2 Production Inhibitors targeting IL2, IL4, IL5 (Novartis, 2740686)
Link: https://pubchem.ncbi.nlm.nih.gov/compound/2740686
